Organism: Homo sapiens
Source: Harmonizome dataset NIBR DRUG-seq U2OS MoA Box Gene Expression Profiles
Set type: drug perturbation
Association: gene-drug perturbation associations by differential expression of gene following drug perturbation
Measurement: gene expression by RNA-seq

Increased expression (10):
RPLP2, RPL35, MYL6, SCN4A, RPS28, LIN28A, ARF6, EIF3K, CCDC60, RPS19

Decreased expression (5):
PGAM4, CEP170B, CHURC1-FNTB, HR, XPC

Set: AA-98-PM63_0.01uM
Dose=0.01uM, Levodopa, Dopamine Precursors targeting DRD1, DRD2, DRD3, DRD4, DRD5 (Novartis, 6047)
Link: https://pubchem.ncbi.nlm.nih.gov/compound/6047
